# CPC007 HA1E 24H-ncgc00183409-01-10.0

Organism: Homo sapiens
Source: Enrichr library LINCS L1000 Chem Pert
Set type: genes differentially expressed after treatment with a drug or compound
Resource: https://clue.io/

Up-regulated or higher (60):
ABHD6 ABI2 ADGRL4 ADRA1A AGL AHCYL2 AOX1 ARHGAP19 ARHGAP35 ATF7IP2 ATRX BIN3 CAV2 CBX3 CCHCR1 CCL25 CCR9 CEP76 CLCNKB COPZ1 DPM3 DRD1 EIF5B HDAC6 HUNK
IFNAR1 IL12A INHBE INPP5B JPT2 KCNK5 KCNN2 KIF18B KLHL22 LCN2 LDLRAP1 MVB12B NOX1 NPRL3 NR4A3 NRP1 OGT PIP4K2A PLGRKT PMS2P5 POLR1HASP PPP1R13L PRLH PYY RPL23AP7
SMYD3 TAOK1 TFEB TJAP1 TRPM3 WASHC3 XK ZNF839 ZP2 ZPBP

Down-regulated or lower (19):
KEAP1, IGFBP3, ITGA6, HADHA, ELAC1, APBB2, CD55, ATG3, DHRS12, PPP1R17, SPATA6, AKR1C1, ATG4B, CEP97, ARID1A, CD7, ATF4, CCL5, ALDH3B1
